Organism: Mus musculus (genes given as human orthologs)
Source: Harmonizome dataset RummaGEO Drug Perturbation Signatures
Set type: drug perturbation
Association: gene-drug perturbation associations by differential expression of gene following drug perturbation
Measurement: gene expression by RNA-seq

Increased expression (718):
ARSB, IFNGR2, CYB5R3, HABP2, MAOB, IVD, ABHD12, CORO1B, LPCAT3, DHRS7, ACP6, DBI, CISD1, FDFT1, MYCT1, C8G, ARVCF, PRICKLE4, ETFA, PECR, PHLPP1, HS3ST6, LHPP, CALCOCO1, FAM117A,
SVIP, FAAH, TIMCC, BTBD2, MLXIPL, MPV17L, HSD3B7, FMO1, NTN4, PTH1R, MAN1A1, SAR1B, DPYSL2, PIPOX, AGL, ZNRF2, NAPRT, DHTKD1, CHAC2, MYH7B, DIO1, CSF1R, CYP27A1, NPR3, ANKRD46,
XKR9, CPN2, DSG2, PTP4A3, PDXK, ENHO, AMZ1, PTPRD, AZIN1, BMP5, CCDC166, RARRES1, CHP2, PRKCB, SLC26A1, STARD10, TIMP2, PAMR1, ANGPTL6, PPP2R5A, MSMP, ADGRV1, ABCB10, LYPLAL1, MARF1,
CCS, COLEC12, HIBADH, CYB5B, PRLR, LMNB1, OTC, GPT, ARHGAP42, GBA2, LIPC, ABCB6, EBP, FBXL20, BCO2, PINK1, KLHL21, COLEC11, NSDHL, CADM3, SEPHS2, AGMAT, PIEZO2, RBPMS2, COG4,
KCP, RNPEPL1, GPRC5C, ACAD10, PGRMC1, AKR7A2, SPRN, MGST3, TBC1D32, PTTG1IP, CLEC14A, PAOX, HRG, NR1D1, SLC16A2, SERPINC1, ACY1, N4BP2L1, IRF3, COG5, TAOK3, FBXL17, BCHE, SPSB2, AADAC,
DHFR, HSD17B12, TLCD2, CA5B, ALDH7A1, ANO8, LHFPL2, SUCLG2, IAH1, GALNT11, PM20D1, FOXO4, TMPRSS6, TMEM53, SHMT1, KCNN2, SH2D4A, TLN2, PROZ, DBT, TBCEL, PIK3CA, FAM171A2, DDAH1, PRODH2,
TTC36, ABHD14B, NCK2, TFAM, LAMP2, PCBD1, MVK, MROH2A, BBOX1, STEEP1, NSUN7, CHN2, ALDH6A1, KLKB1, F10, MROH7, ZCCHC2, PHKA2, SLC16A11, SSPN, FMO3, RASSF7, FGFR3, TMEM260, ZEB2,
F13B, PANK1, CD82, ACSS3, CCL27, CLCN2, PEMT, EPOR, GLO1, CCDC159, D2HGDH, OCLN, LETM2, PAPSS2, DPYS, OSBPL1A, GGCX, EVA1A, GANC, STK4, CA2, GABRA3, TMEM204, MMAB, MAGIX,
SLC31A1, AMER2, RNF141, SRBD1, GCHFR, SPATA2L, FRMD4B, TLE2, GSTT1, GALM, VKORC1, KIT, MPP1, HNRNPH3, ACHE, CDH2, SLC27A5, COLEC10, FCHSD2, HAUS4, PLSCR4, CDC14B, TPK1, DDO, AUH,
NECTIN3, IDH3B, MLYCD, CCDC163, GSTZ1, VIPR1, MYO1B, FAM8A1, NHSL3, MMP15, ELOVL6, LHFPL1, SLC29A1, GSTO1, DNAI1, L2HGDH, NTM, ALAD, ATG3, MTHFD1, AQP9, PTPRB, PROC, MAPT, GCDH,
CDKL5, MTFR1, SLC2A2, EFCC1, NHERF2, UGT3A1, STARD4, YPEL3, OXR1, ZFP28, RIDA, FARP2, WDTC1, RSRP1, RDX, PPP3CB, JADE1, NPC1, PRKRA, RNF5, NIPSNAP1, RNF152, ARHGAP6, TBX3, GPSM2,
PRSS23, FAM149B1, MRNIP, NDRG2, METTL17, MYCBP2, ADH4, HGFAC, AGFG2, NADK, CYB5R5, NPR1, OTUD1, SEPSECS, CEPT1, FAM167A, SMARCA2, ALDH1B1, LRRC3, CD99L2, PLA2R1, ARHGEF37, RNF128, PRDX5, SLC1A2,
TLCD1, AFM, DHRS3, SOX5, PKP4, ABAT, STXBP6, GUCY1B1, ISOC1, TMEM33, CDADC1, PDE4C, NFIB, NRN1, ADRA2B, GHRL, GPD1L, MAN2B1, ACO1, ALB, CHDH, PON1, NR1D2, HADHB, SUOX,
ZRANB3, SEMA3D, MIPEP, SFT2D2, ANGPTL2, FADS1, GATD1, KDSR, SC5D, LRIT2, SEPTIN4, RASGRP2, FKBP4, ABCB11, DIXDC1, NKD1, ACADSB, PTGS1, SERPIND1, MARCHF8, SLX1A, PTK2B, HES6, ATOSA, PEX7,
CAVIN2, SCNN1A, OIT3, RPL3, UBE2H, SLC67A1, KCNA2, TMEM184A, ART4, PXT1, ALG6, GRID1, CFAP20, IGFALS, QDPR, FOXO3, TMEM25, ENPEP, RMDN1, HYKK, SLC66A2, CYB5D2, RAD23A, CCDC91, PCCB,
IZUMO4, GRB7, ACOT7, GPBP1L1, ACAD8, MMD, FGGY, HAGH, CYP2E1, SLC46A1, MEF2C, P2RY1, PAH, ALDH4A1, SLC38A4, C6orf62, CYGB, MSMO1, MPDZ, SETD3, TPPP, AGMO, CRHR2, ASB10, ZDHHC9,
CLEC4G, ST6GALNAC2, MRPL50, COASY, PGM2L1, DCLK3, ABCD1, CES3, AGXT, PON3, C19orf12, ST13, RNF13, PXMP2, PHKB, ERGIC1, STRADB, GCSH, TMEM220, PPFIA4, GATB, GM2A, AARD, DMGDH, TJP3,
LIN7A, JMJD8, SRD5A2, MCCC2, PRKAG2, DMAC2, LIMD1, ARL6IP1, ATP8A1, NIT2, DEPTOR, CCDC148, PNPLA8, PHYHD1, SRL, ACBD5, APLP2, C5, BCL7A, CBX2, BKGD, RAB3IP, F9, RAB14, PITRM1,
PLSCR2, GLB1, TFAP4, MYCL, SEMA6C, GRSF1, HDAC11, DAAM1, TGFBRAP1, ECHDC1, PRXL2C, HADH, LUM, A1CF, ACY3, CD300LG, PLPP3, FBXO21, SARDH, GCLM, SLC25A1, HPGD, SLC25A36, AIFM3, ANGPTL3,
SLC10A1, UPB1, ALDH5A1, SLTM, DNAJC28, DGKZ, TOM1L2, SLC6A13, ZCWPW1, NDFIP1, RMI1, OLFML1, ANKH, GC, ASAH2, SGMS2, SEC16B, TSPAN12, GCH1, PCCA, ADAMTS13, GBE1, SYT1, LYPLA1, RDH16,
MBNL1, EPB41L4B, ABTB1, DCAF11, CYB5A, SHMT2, DECR2, SLC39A8, C17orf78, L3HYPDH, SYCP1, MPDU1, HPN, TPRKB, HECTD3, CXXC5, PAQR7, ARHGAP18, PTCD3, UEVLD, F8, IDO2, EXPH5, H2AZ2, SYT3,
DGAT2, ASGR2, SESN3, RHBDD3, ENPP1, IL1RAP, CIB2, CYP2F1, APOH, TMEM276, MCCC1, HOMER2, RUFY3, DHCR7, FADS2, TMEM205, DRAM2, FNIP2, EHD3, NAALAD2, ABHD18, REPIN1, SNAI2, IDH1, SPRY1,
COPG2, EBPL, LECT2, LETMD1, HCFC1R1, ITPKA, CTDSP1, FDPS, FAM13A, TECR, TIAM2, PXYLP1, KDR, PCDHA6, USHBP1, PRSS8, COMT, WDR11, GATD3, TDP2, SFXN2, FAH, CEBPA, MME, HACD4,
MPST, PIGR, TMEM183A, HPD, TARS3, SRSF5, SERPINA6, ASPDH, RFX4, PYGL, ARHGEF40, PLEKHA6, C1QTNF7, FBLN5, KLB, BMP2, RXRG, PRKG1, EIF4EBP2, CA8, PDK2, CCDC30, ABCD2, CYP8B1, NRXN1,
C4orf33, RAB5B, COL18A1, NOTUM, TKT, SLC35D2, SH3BGRL, ACAA1, NQO2, ACSL1, ATP7B, SDHA, OSGEP, TCEA3, MIP, WFDC1, LAMA1, SELENOT, RBL2, MMUT, ATL3, CRYZ, SLC46A3, NADK2, KIAA0040,
CYP4V2, ANK3, DCT, ZFAND1, DYNLT3, GPR157, RETREG2, NME3, SIRT5, CNNM3, LIMS2, BCKDHB, ABCC6, TNFRSF19, CLMN, ABCA9, LACTB2, PRELP, CAPRIN2, AASDH, GPLD1, IGFBP2, SLC2A8, C6, FECH,
TMBIM6, GATM, SORD, PTS, GZF1, CALCRL, SLC25A10, RETREG3, ERG28, STEAP3, BPHL, CD1D, ECHDC3, ZNF395, DHDH, SERPINF1, HAAO, PRKD3, RBP4, MTSS2, RNF167, LDLR, PPP1R3C, GPR155, GCAT,
MBL2, CROT, LRATD1, RMDN3, KANSL1L, COQ8A, PRPS2, ACLY, LHX2, SCRN3, ZNF503, GABARAPL1, RFK, PPP1R37, CEP57L1, MBLAC2, WRN, SMPDL3A, SLC38A3, ANKRD24, SH3GLB2, BCKDHA, IYD, CERS2, TGFBI,
TENT5C, LRP4, NAALADL2, DPYD, ACAD9, EFEMP1, FBXO3, ATP23, TRIM65, SLC35E2B, HEY1, PRODH, DPP4, RTN4, AQP11, CASP9, KCTD12, ELOVL5

Decreased expression (655):
ABCF1, ACP3, ACTR1A, ACVR1B, ADAM9, ADAMTS1, ADAMTS4, ADCY1, ADORA2A, ADRB2, AEN, AFDN, AKAP12, ALDOA, ALG2, ALOX12, ALPK1, ANAPC16, ANGPTL4, ANP32E, AP1AR, APAF1, APOBEC3H, APOLD1, ARF1,
ARFGAP1, ARFGAP3, ARFIP2, ARG2, ARHGDIA, ARID5A, ARL15, ARPC1B, ASPRV1, ATF4, ATP6V0A1, ATP6V0C, ATP6V1G1, B3GALT1, BAG3, BARX2, BATF, BCL2L1, BCL2L2, BCL3, BCL6B, BECN1, BET1L, BLZF1, BMPER,
BPGM, BRIX1, BRMS1, BTG3, BYSL, C11orf58, C14orf119, C18orf54, C1orf116, C1orf226, C5AR1, C6orf47, C7orf25, CADM4, CALR, CAPG, CAST, CASZ1, CC2D1A, CCAR1, CCDC120, CCDC97, CCL5, CCNL1, CCRL2,
CCT2, CCT3, CD28, CD300LF, CD33, CD38, CD63, CD93, CDC34, CDK7, CDK9, CDKN1A, CEBPZ, CEMIP2, CEP170, CEP76, CFAP210, CFAP69, CFB, CFL1, CHD7, CHMP4B, CHST11, CIAPIN1, CIDEC,
CKS1B, CLDN14, CLIP2, CLTB, COG3, COG8, COL13A1, COL4A1, COL4A2, COL9A2, COQ8B, CORO1A, CPB2, CPNE8, CPSF2, CREB5, CRISPLD2, CRNKL1, CRTAC1, CSGALNACT2, CTNNBL1, CTSL, CTTN, CTTNBP2NL, CXCL14,
CXCL9, CYB561, CYTIP, DBN1, DDA1, DDIT3, DDN, DDX1, DDX24, DDX28, DDX39A, DDX39B, DDX50, DDX56, DLGAP4, DNAH2, DNAJA2, DNAJB5, DNAJC10, DOK3, DONSON, DPEP3, DPH5, DRAM1, DUSP10,
DUSP2, DUSP8, EAPP, EBI3, EBNA1BP2, ECSCR, EFTUD2, EHD1, EIF2B1, EIF2B2, EIF2B3, EIF3D, EIF4A1, EIF4E, EIF6, EMD, EME2, ENC1, EPB41, EPPK1, ERH, ESAM, ETS2, EYA3, EZR,
FABP4, FARSA, FASTK, FASTKD4, FBL, FBXL19, FBXO28, FBXW8, FCHSD1, FEZF1, FGA, FGB, FGG, FIBP, FICD, FLOT2, FLYWCH1, FMNL1, FMNL2, FOSL2, FOXK2, FPR2, FSTL1, FTSJ3, FXR2,
FXYD5, GAN, GAR1, GARS1, GAS2L1, GBA1, GEMIN6, GET4, GFPT2, GIT1, GJA4, GLIPR2, GNL2, GOLGA5, GOLT1B, GOSR2, GOT1L1, GPATCH4, GPNMB, GPR107, GPR31, GPR35, GPRC5A, GPRC5B, GPX3,
GRB10, GRINA, GRN, GRWD1, GSTCD, GTF2B, GTF2F1, GTF3C6, H2AC20, HARS1, HCLS1, HDC, HEG1, HEXIM1, HIF1A, HILPDA, HK1, HM13, HMCES, HMOX1, HNRNPAB, HNRNPDL, HNRNPH2, HP, HPX,
HSP90AA1, IBTK, IER3, IER5, IFRD1, IFT22, IGDCC4, IGF2BP1, IGF2BP2, IKZF4, IL17RA, IL18BP, IL1R1, IL1RN, IL4R, INHBB, INSC, INTS5, IRF7, ISG15, ITGA2, ITGAM, ITGB3, ITIH3, ITIH4,
ITPRIP, JMJD1C, KCNJ8, KCNT2, KCTD1, KCTD10, KCTD13, KCTD15, KCTD3, KIF3B, KIF5B, KLK9, KPNB1, KRAS, KRI1, KRT18, KTN1, LAMA5, LEPR, LIMK1, LIN7B, LITAF, LMO4, LPIN3, LRG1,
LRRC25, LRRC47, LRRC59, LRRC70, LSG1, LTV1, LYSET, LYVE1, MAD2L1BP, MAEA, MAMSTR, MAP3K6, MAP3K8, MAP4K4, MAPKAPK2, MAPRE1, MARK4, MBD1, MBD2, MCAM, MCTP2, MDFI, MEDAG, MEFV, MMP14,
MMP9, MORF4L2, MPG, MPHOSPH10, MPHOSPH6, MRAP, MRTFA, MSN, MT3, MTREX, MVP, MYBBP1A, MYBL1, MYD88, MYDGF, MYO16, NCDN, NCF1, NECAP2, NFIL3, NFKBIZ, NFXL1, NGDN, NKX3-1, NLRP12,
NMT1, NOAZFP, NOL12, NOLC1, NOP14, NOP16, NOP58, NOS3, NOSTRIN, NOTCH4, NPHP1, NPNT, NSRP1, NT5C2, NUBP1, NUBP2, NUCLEOLIN, NUMBL, NUP88, OR10J5, ORAI2, ORM1, OSBPL10, OSMR, OTUB1,
PACSIN3, PAK4, PALM2AKAP2, PCSK1, PCSK5, PDCD11, PDGFC, PDLIM7, PEDS1, PELO, PFKFB2, PFKP, PFN1, PHF10, PHF23, PHKG2, PICALM, PIK3C2A, PIK3IP1, PIK3R5, PIN1, PITPNA, PIWIL2, PKM, PLA2G12A,
PLA2G7, PLAC8, PLAUR, PLCL1, PLD1, PLEC, PLEKHS1, PLIN2, PLIN4, PLRG1, POLE4, POLR1E, POLR3D, POU6F1, PPP1R11, PPP1R12C, PPP1R14B, PPP1R18, PPP2CB, PPP2R5B, PRELID3B, PRG4, PRKAR1A, PRMT1, PRMT2IP,
PROCR, PRPF3, PRPF31, PRPF38A, PSAT1, PSEN1, PSMC2, PSMC4, PSMC5, PSMD12, PSMD4, PSMD7, PSMD8, PSME3, PSPC1, PTPN1, PTPN11, PTPN2, PTRH1, PTX3, PUF60, PUM3, PYM1, QRSL1, QSOX1,
R3HCC1L, RAB31, RAB33B, RAB34, RAB35, RAB4B, RAD17, RAMP3, RAP1GAP2, RAPH1, RARS1, RASD1, RASIP1, RASSF1, RBM3, RBM42, RBM8A, RCAN1, RCAN2, RDH13, RHBDF2, RHOC, RHOJ, RIC8A, RILPL1,
RINT1, RIOK3, RLF, RNF185, RNF220, RNF25, ROR1, RRAS, RRP1, RRP12, RRP7A, RRS1, RTN4RL2, RUNX1, RUSC1, S100A11, SART1, SBDS, SBNO2, SDAD1, SDSL, SEC13, SEC22B, SECISBP2, SELL,
SELP, SEMA3F, SEMA4C, SEMA6B, SERINC3, SERPINE1, SERTAD1, SFR1, SFTPD, SGSM3, SHB, SKAP2, SLAMF1, SLAMF9, SLC10A3, SLC11A1, SLC12A4, SLC13A5, SLC16A3, SLC16A6, SLC25A28, SLC2A1, SLC31A2, SLC35A4, SLC35B1,
SLC35F6, SLC36A4, SLC37A1, SLC39A10, SLC39A14, SLC39A6, SLC3A2, SLC41A2, SLC4A1AP, SLC52A2, SLC6A8, SLC7A1, SMARCE1, SMIM3, SNX11, SNX7, SOCS3, SPACA6, SPCS2, SPECC1, SPINDOC, SPNS1, SPPL2A, SPRED3, SPRING1,
SPSB1, SPSB3, SRGN, SRP19, SRPRA, SRPRB, SRXN1, SSB, SSX2IP, STING1, STX12, STX18, STXBP2, SUCO, SUMO3, SYNPO, SYT12, TACC2, TAF1C, TAF2, TAMM41, TAT, TATDN2, TBC1D10B, TBC1D8,
TBCB, TDG, TEAD1, TEAD4, TFE3, TFPT, TFRC, TGM2, THBD, THOC5, TIFA, TIGAR, TLNRD1, TMED10, TMED5, TMED7, TMED9, TMEM119, TMEM167A, TMEM212, TMEM39A, TMEM43, TMEM62, TMEM82, TMEM87B,
TNFRSF12A, TNIP1, TP53RK, TPCN2, TPM4, TRAF1, TRAF2, TREML2, TRIB2, TRIM27, TRIM39, TRIP6, TRMT6, TRPV2, TRUB2, TSLIG3A, TSR1, TSSC4, TTC1, TTPAL, TUBA8, TUBB6, TUT1, U2AF1, UBAP1,
UBE2G2, UBE2J2, UBL4A, UFD1, UNC45A, UPP1, VARS1, VASP, VCAN, VMP1, VOPP1, VPS37C, VTA1, VTN, WARS1, WDR74, WSB2, YKT6, YRDC, ZC3H13, ZC3H7A, ZCCHC9, ZDHHC24, ZMAT3, ZMYND19,
ZNF23, ZNF324, ZNF689, ZNRF1, ZSCAN22

Set: GSE220520_5_v_2_ethanol_mouse
wild type pair fed lps replicate liver strain c57bl/6 sex male vs fat1+/ pair fed replicate liver strain c57bl/6 sex male (RummaGEO, )
Study: GSE220520
Link: https://rummageo.com/term-search?q=GSE220520
